Gene list: LJP005 MCF7 24H-PF-431396-10
Species: Homo sapiens
Database: Enrichr library LINCS L1000 Chem Pert
Set type: genes differentially expressed after treatment with a drug or compound
Resource: https://clue.io/

Up-regulated or higher (102):
A2M, ABHD14A, ACAT2, ADD3, ADI1, ALDH5A1, ANXA1, ARG2, ATF3, AXL, BBLN, BSG, CALD1, CCL20, CCN1, CCN2, CD74, CLIC5, COL11A1, COL1A1, CSRP2, CXCL8, CYBRD1, DKK3, DUSP1,
E2F2, ECM1, EGR1, EIF5A, ERAP1, FOLR1, FOSB, GAA, GSTP1, GUK1, H1-2, H2AZ2, HLA-B, HLA-C, HLA-DMA, HLA-DPA1, HLA-DPB1, HLA-DQA1, HLA-DQB1, HLA-F, HLA-G, HNRNPL, IFI6, IFIT1, IFITM1,
IGFBP3, IGFBP7, ISG15, LAGE3, LDHB, LEF1, LGALS4, LYN, MAOA, MAP1B, MMP1, MSX1, MXRA7, NGRN, NMU, NPDC1, NR4A2, NT5E, OPTN, OVGP1, PCOLCE2, PRAME, PRSS21, PSMB8, PSMB9,
PSPH, PTCH1, R3HDM4, RABGAP1L, RAMP1, RGS1, RGS5, SAT1, SEL1L3, SFRP1, SLC6A8, STAP2, STC1, TCF7, TFPI2, TMEM158, TNFAIP3, TPD52, TPP1, TSPAN7, TTC3, TUBB2B, UQCR11, UQCRQ, VIM,
WIF1, XIST

Down-regulated or lower (76):
- ADNP (activity dependent neuroprotector homeobox)
- AKR1C1 (aldo-keto reductase family 1 member C1)
- AKR1C2 (aldo-keto reductase family 1 member C2)
- ALDH1A1 (aldehyde dehydrogenase 1 family member A1)
- ATP1B1 (ATPase Na+/K+ transporting subunit beta 1)
- ATP6V1B2 (ATPase H+ transporting V1 subunit B2)
- AURKA (aurora kinase A)
- BAG3 (BAG cochaperone 3)
- BAZ1A (bromodomain adjacent to zinc finger domain 1A)
- CALML5 (calmodulin like 5)
- CCNA2 (cyclin A2)
- CCNB2 (cyclin B2)
- CCNF (cyclin F)
- CD24 (CD24 molecule)
- CDC20 (cell division cycle 20)
- CDC42EP4 (CDC42 effector protein 4)
- CDCA4 (cell division cycle associated 4)
- CENPA (centromere protein A)
- CPA3 (carboxypeptidase A3)
- CRK (CRK proto-oncogene, adaptor protein)
- CRNKL1 (crooked neck pre-mRNA splicing factor 1)
- CSTF1 (cleavage stimulation factor subunit 1)
- CYP1B1 (cytochrome P450 family 1 subfamily B member 1)
- DNAJB1 (DnaJ heat shock protein family (Hsp40) member B1)
- EAPP (E2F associated phosphoprotein)
- FABP7 (fatty acid binding protein 7)
- FCER1A (Fc epsilon receptor Ia)
- FOXA1 (forkhead box A1)
- FOXO3 (forkhead box O3)
- GATA3 (GATA binding protein 3)
- H2AX (H2A.X variant histone)
- HSPA8 (heat shock protein family A (Hsp70) member 8)
- HSPH1 (heat shock protein family H (Hsp110) member 1)
- IGF1R (insulin like growth factor 1 receptor)
- INPP4B (inositol polyphosphate-4-phosphatase type II B)
- JCHAIN (joining chain of multimeric IgA and IgM)
- KEAP1 (kelch like ECH associated protein 1)
- KRT15 (keratin 15)
- KRT7 (keratin 7)
- KYNU (kynureninase)
- LTF (lactotransferrin)
- LXN (latexin)
- MARCKS (myristoylated alanine rich protein kinase C substrate)
- MCM10 (minichromosome maintenance 10 replication initiation factor)
- MGAT2 (alpha-1,6-mannosyl-glycoprotein 2-beta-N-acetylglucosaminyltransferase)
- MREG (melanoregulin)
- MRPS2 (mitochondrial ribosomal protein S2)
- MSH6 (mutS homolog 6)
- MYBPC1 (myosin binding protein C1)
- NET1 (neuroepithelial cell transforming 1)
- NOL11 (nucleolar protein 11)
- NPY1R (neuropeptide Y receptor Y1)
- NRIP1 (nuclear receptor interacting protein 1)
- NUP62 (nucleoporin 62)
- PLPP3 (phospholipid phosphatase 3)
- POLE2 (DNA polymerase epsilon 2, accessory subunit)
- POP4 (POP4 ribonuclease P/MRP subunit)
- PRKCD (protein kinase C delta)
- RRS1 (regulator of ribosome synthesis 1)
- S100P (S100 calcium binding protein P)
- SCEL (sciellin)
- SERPINB2 (serpin family B member 2)
- SLC38A2 (solute carrier family 38 member 2)
- SMAD1 (SMAD family member 1)
- SRSF3 (serine and arginine rich splicing factor 3)
- SUV39H1 (SUV39H1 histone lysine methyltransferase)
- TACSTD2 (tumor associated calcium signal transducer 2)
- TBL1X (transducin beta like 1 X-linked)
- TFAP2C (transcription factor AP-2 gamma)
- TIMM9 (translocase of inner mitochondrial membrane 9)
- TNFRSF1A (TNF receptor superfamily member 1A)
- TPBG (trophoblast glycoprotein)
- TXNDC9 (thioredoxin domain containing 9)
- UTP3 (UTP3 small subunit processome component)
- XBP1 (X-box binding protein 1)
- ZHX2 (zinc fingers and homeoboxes 2)
